# The Global Proteome Data Of The Insoluble Fraction From The Brains Of Q175 And WT Mice PMID31138642

Organism: Homo sapiens
Source: Enrichr library HDSigDB Human 2021
Set type: gene signatures collected for Huntington's disease research
Resource: https://www.hdinhd.org/

Genes (1949):
COPS4, CNTNAP2, AKAP12, CDC42EP4, PCBP1, CFL1, EFNB3, PDHA1, PDE8A, RPS8, WASHC2A, TRIM32, GNAI3, RMDN3, GABRA1, ARMC10, DNM1, GJA1, PRDX5, TPT1, ADAM23, MTFR1L, OSBPL8, GSK3A, DLAT,
TJP2, HSD17B4, ATAD3C, PSMC2, PHYHIPL, AIMP1, ACTN2, IDE, GPI, ADD2, PSMD8, TLN1, SCN1A, ACAT2, RCC1, USP7, XPO1, TANC2, AIFM1, CRYZL2P, HSD17B12, GRIA4, CCT7, DPYSL4, RPSA2,
APOE, PPP1CC, SMAP2, CSE1L, SIRPB1, LANCL2, RPL34, SNTA1, TMX3, CACNA2D3, TLN2, KARS1, SUCLA2, ENDOD1, PRKAR2A, HSP90AB3P, IDH3A, ADSS2, SPIRE1, PHF24, TALDO1, DHX30, RTN4, CTNND2, AQP4,
CBR1, ICAM5, SYT3, HTRA1, PTGES3, STXBP5L, VAPB, GAPDH, SLC25A11, CRTAC1, SNAP25, GNB5, NDUFC2, NOP58, PDK3, SRRM2, NDUFV1, CBX3, TXN, GART, JCAD, DCTN1, TUBA4A, POMGNT2, EEF1G,
TOP1, EPB41L3, CLTC, IGSF9B, SLC25A12, NID1, OCIAD2, SEMA7A, ILF3, EPN1, CKAP4, SNRNP200, UBA52, HINT2, ABLIM3, GABRB2, SYNGR1, GNAI1, DMXL2, TIMM13, MADD, NAT10, SRSF7, VPS26B, OGDHL,
ARHGAP32, SYN2, LRRC7, TECR, TOM1, PACS1, PRKRA, GRIA1, CACNA1E, GPC1, CBX5, UBE2L5, NACA, DNAJA3, CRK, COPG1, EPS15, VCAN, RASGRF2, NT5E, SNX1, UCHL1, PEX5L, PRKACB, BDH1,
HEPACAM, PDIA4, PPIL1, HSPG2, NDUFS3, WASHC2C, CLTB, CAP1, CACNB4, ADD3, ATP5F1D, GLRX3, ACAT1, MAP6D1, SEC23A, GCN1, CAVIN1, RAB1C, PPP1R1B, HTRA2, FARSA, CS, SH3GLB2, ATP6V1A, CYFIP2,
SERPINE2, SH3BGRL2, NME1, TAMM41, MRPL12, RPS3A, PPM1H, RPN1, KIF3A, RPS3, ACTN4, PSMC1, PDXK, ATP6V0A1, PHGDH, NDRG1, AK3, PRKCB, NDUFA10, UQCRC2, STK39, CSTB, BASP1, MTX2, NCKAP1,
HSBP1, NISCH, ATP6V1G1, MAOA, DLGAP1, VCL, NDUFA13, PSMD4, SPTBN1, ADGRL3, RBM3, SRGAP3, SDCBP, CDS2, DNAJA2, ABAT, LMNB2, PFKM, HPCAL4, TCEAL5, RDX, ABLIM1, USP9X, MGLL, PLD1,
HRAS, HNRNPH2, IPO9, CNP, ALDH1A1, DDAH1, PRNP, GFAP, RPSA, PPP1R9B, QARS1, ITM2C, PSMA1, FIS1, TRPV2, PCMT1, RAB27B, ANLN, PSMA7, SYNGR3, CNTN1, UQCRHL, EIF4G3, DLG1, SH3GLB1,
HAGH, CHTOP, NDUFB4, LMNB1, DDAH2, IGHM, LSM3, LLGL1, CDC42BPA, HSP90AA1, HSP90B1, CSNK1A1, ANP32CP, RBBP4, DBI, AFG3L2, NAP1L1, NDUFB9, PARK7, HSPA4L, SIPA1L1, WDR47, PABPC3, HNRNPA1, WASF1,
HNRNPD, MOGS, ITSN2, SLC1A3, PDIA6, CD47, NDEL1, ABLIM2, COX6B1, SYP, ARPC3, DKC1, COL4A1, LAMA5, KCNAB2, DLG2, GABBR1, RPLP0, SPR, TMOD2, TIMM8B, ATP5PB, UBE2K, RPL12, LAMA2,
TOP2B, FGB, GSTM3, UBE2O, RTCA, CNDP2, MAP2, H1-2, NEBL, OCIAD1, KHDRBS3, TJP1, AK1, HPCA, MTCH1, ILDR2, MYO18A, CDC37, SLC25A25, TRIM2, FMR1, PLS3, GANAB, CCDC177, C1QBP,
PSAT1, FLOT1, IDH1, CYTH1, SLC30A3, HSP90AA4P, CTBP1, PPP3CA, LAMB2, LARP1, ASAH1, SIK3, KCND2, FLII, EIF5, VAMP3, GLYR1, MAPK1, LAMTOR1, RUVBL1, PURA, PEA15, VDAC2, RPL3, CKMT1A,
PICALM, CTNNA2, CACNG3, MACF1, SH3GL2, FBXO2, BAG5, ATP1B3, RIMS2, SLC9A1, PGP, GSK3B, DYNLRB1, ATP1A2, FSCN1, UQCRFS1P1, MARK2, SLC25A3, DPYSL2, SMAP1, SERBP1, CROCC, STIP1, SLC25A5, RAB10,
CDC42EP1, CDK5, STX12, ADAM22, CEP170, SLC4A8, RPS24, DDT, SCP2, RPS15A, KCTD16, RAP1A, CLMN, DIRAS2, CTNNA3, PRR7, EIF4B, DLGAP4, CRYAB, MPP2, SRSF3, ANK1, PRDX1, NCAM2, AP2A1,
KBTBD11, SGIP1, TPI1, SRP68, CSNK2A3, ARHGEF2, CTTN, GIT1, STOM, LGI1, PPFIA3, RHOT1, GOT1, MAP1B, ATP6AP1, CASKIN1, PADI2, DDX5, UBE2NL, NDUFB7, IVD, PIP4K2C, NEFM, ITSN1, ALDH1L1,
RPLP1, LASP1, DNAJC6, NLGN3, TINAGL1, NOVA1, MYO1C, NT5DC3, NAPG, GNAL, RAB23, RCN2, EIF5AL1, DHX9, HMGB1, ATP9A, RAP1GAP, AGRN, CLPB, CNTN2, CLIP2, VTI1B, CACNA1A, CPEB3, SSR1,
WDR7, NUCLEOLIN, EPS15L1, ATP2A2, SHANK3, RPS25, CEP170B, HSPD1, PFDN6, NDRG3, ERH, ERC2, DGKG, SOD1, CYB5R3, VPS4B, ATP5MGL, ARPC1A, RPL32, ARHGAP26, NUP107, PPP2R5E, CANX, PRICKLE2, DIP2B,
NRN1, RHOB, RAB11B, OTUB1, ISOC2, TNR, NCEH1, LDHB, CSPG5, NOP56, RAB6B, GSTP1, NARS1, TEKT3, API5, ARHGAP1, PITPNA, CNTN4, PRKAR1B, CELF2, LRRFIP2, DDX39B, PPP1R12A, SLC4A1, SF3B3,
RIDA, SYN1, MAPK10, RNPS1, GSTM1, MYLK, ANKS1B, H3-5, RBMX, ETFA, TUBB2A, MAGI2, RAB6D, ZNF326, BANF1, SEPTIN3, GNG4, FAM120C, TPD52L2, SLC8A1, NDUFA7, PGM1, ATP6V1F, HIP1R, SUCLG2,
MYL4, SHROOM2, RPL24, CSNK2B, NLGN1, MYO6, SLC25A4, AGK, HNRNPA2B1, UQCRFS1, ARRB1, MYL12B, LAMA4, SNX27, UPF1, HOMER2, PRPF19, MAP6, NAPB, RBM39, UBE3C, SYT1, HNRNPAB, RPL7, MARK1,
PPP2R1A, RPL31, DMD, ABCF2, TCP1, KCNC3, LETM1, CPSF6, SNCA, FECH, G6PD, RPS12, CRYM, GRM7, PPME1, RAP1GAP2, EIF3A, RIMBP2, ACADL, IMPA1, IDH2, MARCKS, PLCD1, RPL23A, VTA1,
AMPH, TWF1, PCCB, SARS1, PFKP, PEX19, PTPMT1, FAM120A, VPS45, CUL3, NBEA, PABPN1, PHB2, PKP4, GOLGA7, ATP6V1G2, STX1B, LDHA, PCYOX1, EPN2, PSMD2, SH3BGRL, ATL1, CCT4, TIMM50,
EHD3, RAB3B, BPNT1, NDUFB3, COX4I1, TUBB4A, PSIP1, SLC17A6, TMED10, FMNL2, UBE2N, LRRC59, MTMR2, CAPNS1, VARS1, BIN1, COPS3, NT5C, MPP3, AHCY, AP2M1, FLOT2, CPNE4, ACOT7, SNAP47,
HADHB, CADM3, STX1A, SNPH, MYH10, NDUFB8, HNRNPH1, MYL6, CDH2, PSMD12, SSB, ATAD3A, ARFGEF3, FAM81A, FBL, NDUFA2, CAPZB, NDUFAB1, RBM14-RBM4, HAPLN1, SNRPD3, RPS26P11, SUGT1, PPP1CA, ATP5F1B,
SUCLG1, SQSTM1, ALDOC, CDC42BPB, FN3KRP, NDUFS8, CYRIA, HDAC11, ACTR3B, AHCYL2, NSMF, ARCN1, GPD2, GPS1, NUMB, TPPP3, DDTL, ELAVL2, MACROH2A2, TARDBP, AP1B1, YARS1, PIP4K2A, THRAP3, PRKAA1,
ATP6V1H, OGDH, UBQLN2, EPHA4, PGAM5, DNAJB4, CENPV, COL4A2, ACO2, GRIPAP1, TMEM163, ACSF2, SMPD3, ABHD12, RAPGEF2, CNTNAP1, RASA3, NDUFA5, RGS7, FXR2, NHP2, TOMM70, HSPB1, LMNA, GLUD1,
CLASP1, MYO1B, PSMA3, NDUFB10, CFL2, NDRG2, TXN2, NEDD4L, CCT6A, MAP1A, CTNND1, LZTS3, EEF1B2, DDX3Y, C1QB, PLP1, ROGDI, GET3, PPIB, HSD17B10, LMTK3, EPDR1, RUVBL2, SEC31A, SEPTIN7,
FAM131B, CCT8, HADH, MCCC1, PPA2, DDX1, ATP1A1, DOCK7, CAPZA2, STXBP5, RIC8A, CELF1, GPHN, PPIA, NFASC, CYLD, TRIM46, MFF, ASRGL1, COPS2, ABI1, CHMP4BP1, CYP46A1, RANGAP1, ATP5MK,
SUPT16H, RAB7A, MDGA2, EEF1A1, FGA, PRXL2B, MACROH2A1, RAB3A, CACNA2D1, DCTN4, SLC8A2, EXOG, ATP1B1, RGS17, PSMC4, BSN, PSMB5, TAOK2, SCAI, SRC, INPP4A, SRSF4, RACK1, TUBB2B, TIAL1,
MAPRE2, SEPTIN5, PRPSAP2, PEBP1, DDX3X, RAP1B, KPNA3, FBLL1, RPH3A, PRDX6, SNAP91, VDAC3, CAMK2A, CRKL, RPL27, NLGN2, DYNC1LI2, MPST, ACOT9, LAMTOR3, CTSD, MICOS13, FAM163B, RPL28, PALM,
VPS35, GNAZ, GLUD2, BCAP31, SLC6A17, UGP2, GNAS, PSMC6, FYN, RPS6, NUMA1, SOD2, MIF, MAP7D2, EXOC8, RAP1BL, DECR1, SV2A, RRBP1, FRY, NRXN3, GAD2, REPS1, RAB35, UBE2L3,
SSBP1, NRXN2, SLC12A2, PLD3, SSRP1, PEX5, CUL2, ATP6V1B2, TMPO, TTYH1, TXNL1, TUBG1, MAP2K4, HNRNPM, SPTA1, HSP90AB1, DGKB, NEFL, EIF3M, NDUFS5, UQCR10, KIF5C, SERPINA1, GLUL, NEGR1,
TNIK, GMFB, NID2, MPP1, FASN, HAPLN2, RPS4X, HOMER1, EIF2S2, ERP29, ZFR, PSMD5, EIF3E, ASPA, MAP7, GPD1L, GPR158, FTL, GDAP1L1, SYNCRIP, ACO1, RHOA, TXNRD1, FBXL2, NPM1,
COX7C, GMPS, EXOC7, EPB41L1, VAT1L, PDHX, CLASP2, MINK1, SDHB, HADHA, RAB14, EFTUD2, PSMA4, NUDT21, PYGB, SLC6A1, RPL30, TRIM3, GNG7, KPNB1, KLC1, CORO1C, QDPR, ETFB, CCDC136,
PLPP3, AUH, CD81, PSMC3, DARS1, PALM2AKAP2, AGAP2, TIMM22, DNPEP, UFM1, PPP1CB, PIP4K2B, ACAA1, DDB1, SND1, AP3B2, SLC2A14, RYR2, SRSF10, EPRS1, PAFAH1B2, SQOR, YWHAZ, SAFB, TSG101,
TPD52, CHMP4B, ATP2B4, FKBP8, FABP7, HNRNPA0, PLCD3, APMAP, EMD, MAT2A, HP1BP3, MRPS27, ADK, DLG4, GSTM5, CHP1, PSPC1, PPT1, OXCT1, AP2S1, MATR3, EIF4A3, OLFM3, RPS21, OGT,
OLFM2, PRKCG, ESYT2, NDUFS7, SNCB, KCNA1, CALM3, PSMD14, CCAR2, ATXN10, NAPA, GDAP1, SEPTIN4, LGI3, GPC4, ST13P4, COPB1, SFPQ, NRCAM, EIF4A2, KCTD12, SRGAP2, ACTR1A, PRXL2A, TRAF3,
TST, AGAP3, PTPRS, SVIP, HDLBP, SPTAN1, PDXP, UBR4, RAB5A, ITPR1, NDUFB11, ADSS1, GAD1, ALYREF, MTCH2, ERLIN2, PKM, TOMM22, DNAJB6, NMT1, DYNC1LI1, CRYZ, ST13P5, CACNB3, H1-1,
FARSB, CAP2, KTN1, PSMB3, RTN1, RPS11, NCKIPSD, GPD1, CAPZA1, DCTN2, PACSIN3, THY1, STOML2, PLPPR4, DAGLA, AHI1, EIF2S1, ATP5MF, RPL10A, GAS7, EEF1A2, SFXN3, PRMT5, OXR1, SHISA7,
CYB5A, COX7A2P2, CAMKV, ACACA, RELCH, GLO1, GDI1, AP2A2, KHSRP, EFR3A, INF2, CALB1, SRSF1, RPLP0P6, CAPNS2, CAPRIN1, MYH14, RALGAPB, EIF5A, RPL27A, SNW1, HNRNPA1L2, RPS13, RP2, HSPA8,
SH3KBP1, NDUFV2, SLC2A1, ACTR1B, H1-0, ANXA6, TOM1L2, ARPC5L, PFDN5, ACOT13, BCAM, FTH1, COASY, MLF2, ELOC, RAB3C, GAP43, PHACTR1, TPM3, STAM, ACTG2, DHX15, NCDN, SCCPDH, CYC1,
SNU13, ELAVL4, RPL5, PSD3, NDUFA9, EIF2S3, TMEM65, ATP1A3, EPB41, SNX12, SACM1L, CKMT1B, KIF5B, PTBP1, RRAGA, SLC25A42, CCNY, AP1G1, HUWE1, CLPTM1, CDH13, PPP3CB, RPL7A, SEPTIN11, DCLK2,
NCS1, CDC42, MBP, CALM2, ATP6V0D1, CIT, BCAS1, G3BP2, H2AZ2, RPS7, DOCK9, PRDX2, OPA1, SPECC1, GRM5, GNG10, GNA13, GABRG2, PDHA2, DPP6, SLC25A18, CA14, CLU, IQSEC3, MAG,
TMEM43, PDE2A, SCAMP1, NDUFB6, FMN2, CACNG2, PGRMC1, PTPN11, YWHAG, ITM2B, NXF1, HPRT1, MYL12A, HDGFL3, ACAD9, GRB2, SKP1, AARS1, SEPTIN9, SERPINB6, FAU, KIF2A, CAMK4, TBC1D10A, CACNB1,
PHLDB1, ME1, CNKSR2, TUBB, U2AF1L4, PVALB, CRIP2, RASGRF1, RPL13, DAAM2, LIMCH1, RPL9, PSMC5, YWHAB, SLC16A1, ENPP6, UBA1, CAND1, COX5B, GOT2, REPS2, EEF1D, BLVRB, ANK2, HPCAL1,
PGM2L1, CPM, AKR1A1, SYNGAP1, GPRIN1, RAB2A, HIVEP3, MDH1, SAMM50, RARS1, ILF2, TWF2, RAB18, EPM2AIP1, RBX1, FBXO41, EEF1A1P5, DNAJA1, RAB5C, GABBR2, RAB6C, EFHD2, DPP10, TIMM10B, CAMK2B,
HNRNPF, ACYP1, ATP1B2, TNPO2, ATIC, LGALSL, ATP5MG, ATP6V0C, RPL38, TMX2, PFN2, GHITM, UBQLN4, SERPINH1, ACADVL, MCAT, VAPA, RPL17, HNRNPK, PACSIN1, ATP8A1, ERMN, AP3D1, GNAI2, GRHPR,
DPYSL3, WASF3, LAMA1, MOG, KIF1A, FKBP1A, PDCD6IP, TOMM34, DYNC1I1, HNRNPCL2, DSTN, HECW1, PCLO, SH3BP1, LYNX1-SLURP2, SLC44A1, RPL22, ACTR2, PLEKHA6, ACSBG1, LIN7C, GGT7, MARK3, RAB12, PPID,
RPS16, MAPK3, PHYHIP, RPL26, P4HB, RPL23, RALA, PSMD3, INA, TOLLIP, TIMM8A, PIP5K1C, KGD4, PUF60, SRP14, NAE1, ATP6V1E1, XPO7, HTT, HNRNPU, TMOD1, LYNX1, RTCB, FKBP3, VWA8,
PRPS1, PNN, HMGA1, UBA5, SRSF2, RALY, ACTN1, MYL6B, PRKAR2B, RAC1, LRPPRC, MAP4, CSRP1, AJM1, ALDH3A2, SSR4, PDAP1, MAP1S, NCAN, KRT8, MGST3, PPFIA2, RTN3, DST, ARF6,
FKBP2, ELMO1, PDE1A, HIBCH, NTM, CNN3, CAPN5, CSDE1, ELMO2, TPM4, SLTM, RPN2, VCP, GIPC1, PPP3R1, MOBP, SDC4, GABRB1, PDIA3, CEND1, DBNL, IPO7, ANK3, EXOC6B, HNRNPCL1,
GUCY2C, CA2, CAMSAP3, RAB5B, GNG12, SYT7, RPS26, RAP2A, PSMB7, IQSEC1, ECI1, SRSF5, THOC6, SLC4A4, CTNNA1, PSMD1, GNL1, RUFY3, GNG3, PABPC1, AKAP5, DUSP3, SIRT2, EHBP1, ADD1,
ELFN2, HAPLN4, FXYD6, SEPTIN8, RPS19, ABCF2-H2BK1, COX6C, NECAP1, KCNMA1, SFXN5, CYCS, EIF2S3B, ACSL1, RASAL1, NDUFS6, TRA2A, PGAM4, COPS8, SPECC1L, SHANK1, PI4KA, PRKACA, ITPKA, RPLP2, MTCL3,
ATP2B1, FKBP1C, HIBADH, POLDIP3, PPP1R7, HINT1, DCLK1, PSMB2, TCEAL3, THOP1, PRMT1, CHCHD3, RCN1, PSMA2, CPE, PCBP2, LUC7L2, RAD23B, HK1, NEDD4, NUBPL, ALDH2, RPS27, ALCAM, PSMB4,
ACTR10, ATAD3B, TKT, ECHS1, AIMP2, ALDH1B1, AP2B1, NDUFC2-KCTD14, CSNK2A2, HNRNPA3, DYNC1I2, TPP2, VDAC1, MPRIP, ANXA5, RBBP7, FXR1, CNRIP1, SET, NOL3, SYNJ1, ANPEP, PPP5C, CAMK2G, UQCRB,
ARL8B, KIAA1549, MAL2, SYNPO, NPTXR, DLD, NGEF, C1QC, CYB5B, SUMO1, TPPP, RAB21, ST13, ALDH3B2, TPM1, VPS52, IMMT, SYNE1, PAK5, VAT1, BLMH, RHOG, NDUFA8, MTOR, GPC6,
CALR, DOCK3, SHANK2, NAXE, ACTR3, LRRC4B, DNM1L, ARPC4, SLC25A13, HSPA1A, WDR48, RNH1, BEGAIN, SRR, ARHGAP23, NUCKS1, MAPK8IP3, RPL18, PSD, MECP2, ARHGEF7, G3BP1, ACADSB, ABCB1, GNB2,
FTO, NF1, CCT3, RPL11, NPTN, STXBP1, DNM3, DLST, PPP2R2A, MAP7D1, EIF4A1, SF3A1, C1QA, RAP2B, U2AF2, RAB11FIP5, IGSF8, EXOC4, SLC4A3, NIBAN2, HMGCL, INPP1, ADAR, KPNA4, S100B,
RPS15, ATP5PD, ESYT1, MARCKSL1, PPP2R5C, PMPCB, PLXNA4, ATRX, STX7, NDUFA12, LY6H, SNRPE, TTN, AHSA1, CADM2, MYO1E, SNRNP70, TAOK1, DNAJC5, PCSK1N, CAMK2D, GRIA3, UBXN1, PDE4D, PRDX3,
KIF21A, DNAJB1, COMT, PPA1, MDGA1, IPO5, DOCK10, ROCK2, NDUFS4, STRAP, EIF4G2, BAZ1B, CPLX2, SNRPD2, BCAS2, CACNA1B, STUM, DNM2, MCU, RIMS1, CIRBP, FGF12, PRPF8, HSPA4, ATP5F1A,
CDKL5, HNRNPA1L3, CDC5L, H2BC13, JAM3, CRMP1, SNRPA1, ARHGDIA, AP1M1, GRIN2A, DNAJB2, PTGES2, MYH11, GRM3, PGAM1, YWHAE, SNRPF, TUBB3, CORO1B, GNAO1, TRIM28, YWHAH, HSPA1B, LAP3, TRIM9,
CHSY1, AMPD2, PTPRD, APP, TENM1, ACAA2, PLEC, MYH9, TOMM40, SEPTIN6, SF3B1, VPS16, HNRNPC, SDHA, TBC1D24, RPL14, GLIPR2, NDUFB5, LRRTM1, TTC7B, SESTD1, SNRPD1, TUBB6, CYTH2, AGAP1,
ALDOA, EMC1, DDX17, ATP5PO, FCHO2, GLS, CCT5, CORO1A, LRRC57, HSPA2, TGM2, ATP6V1D, DHX36, NPTX1, CNTFR, ATAT1, IDH3G, MVP, TPT1P8, NRXN1, PSMB1, CDH11, GRIN1, CORO2B, PIN1,
NDRG4, RPS9, SETSIP, SON, PFKL, PLEKHB1, ATP6AP2, HSP90B2P, RBM14, ALDH7A1, UNC13A, GNAQ, NCALD, AP3M2, RTRAF, WFS1, PSMA5, ISYNA1, RAB6A, HNRNPDL, MAP2K1, SPAG7, RPS20, PGK1, ELAVL3,
RILP, MSN, ELAVL1, DPYSL5, USP14, GNA11, PRRT2, H2AC20, ACSL6, AHCYL1, NSFL1C, SNRPB, CHMP6, AIDA, PITHD1, ANP32D, EPB41L2, FGG, NES, PTPRZ1, DTD1, CALB2, MYO5A, CA4, VBP1,
GRK2, ATP5F1C, RPS14, SCRN1, ELOB, GSTM2, GRIN2B, OLFM1, NME1-NME2, SLC2A3, ACTBL2, ENO1, HDHD2, BCLAF1, HSPA5, RPS18, SH3BGRL3, VAMP2, ARHGEF9, BTBD17, RPL26L1, PDHB, LSAMP, FABP5P3, NTNG2,
LUC7L3, ABR, RPL21, RPL4, JUP, BRK1, SLC1A2, UQCRC1, GDA, ARSA, ARHGAP39, WDR1, LRRTM2, ALG2, RAPGEF4, F3, DBN1, SPTB, ABI2, ARHGAP44, SYT2, RPS28, L1CAM, MICAL3, PGD,
SORBS2, TRIO, NME2P1, NCAM1, NCK2, SIRPG, MTPN, PCP4, CORO2A, ARPC2, H3-3A, RPS10, TCP11L1, PSAP, NME2, SLC3A2, YWHAQ, RPS2, DMTN, HACD3, PCCA, NSF, EIF4H, SBF1, RPL13A,
NEFH, PSMB6, PAICS, DNAJC11, SLC6A11, GABARAPL2, PPP2CA, RPL35A, APOA1, SAP18, ALB, PLCB1, VIM, KHDRBS1, DYNLL2, EEF2, CISD1, MRAS, KIAA0513, CADM4, PAK1, COX5A, FABP5, USP9Y, CYB5R1,
CSNK2A1, SCAMP3, FAAH, HNRNPCL4, GPM6A, UQCRH, COPA, LONP1, CLVS1, EMC8, HNRNPL, MYO1D, RRAGC, MAPT, RPS23, FXYD6P3, MAOB, KRAS, HSPA12A, MDH2, ALDH4A1, SNCG, EXOC5, NDUFS2, NDUFS1,
ALDH6A1, PLCL1, CAPN2, RAN, SEC22B, COL1A1, ADCY5, CHCHD6, ADGRB1, RAB1B, MTHFD1, ARL1, CSNK1D, PA2G4, BAIAP2, IQSEC2, NDUFA6, PDK2, CADPS, LUC7L, SV2B, ADGRB2, GRIK2, ATP2B2, BSG,
PTBP2, ENO2, OMG, FARP1, FAH, SNRPB2, PAFAH1B1, H1-4, CCT2, CTNNB1, ATP6V1C1, WDR37, TUFM, TBC1D10B, ACLY, GABRB3, AIF1L, ARF4, NPEPPS, AAK1, AFDN, BCR, CKAP5, TMEM121B, PLCL2,
GLOD4, UBAP2L, CKB, BCAN, DLG3, LAMC1, DLGAP2, SORBS1, NAP1L4, SLC25A22, ADGRL1, EXOC2, PSMD7, ASTN1, GUCY1B1, RAB11FIP2, RPL8, CYFIP1, CPLX1, FUS, ATP5ME, ADGRB3, SRRM1, KCNA2, LAMTOR5,
DLGAP3, GNB1, SEPTIN2, PSME1, GDI2, RNPEP, SCN2B, KALRN, PYGM, PGLS, OSBPL1A, MYL9, ALDH5A1, MAPRE3, HNRNPUL2, UCHL3, DYNC1H1, NONO, PURB, RAB1A, TUBA8, PSMD11, HSD17B11, OLA1, VSNL1,
HSPA9, TIMM44, RPL36, MRPL41, MSRA, GARS1, GCLC, ATP5PF, SIRPA, ANP32A, RPS17, GRIA2, SH3GL1, HYOU1, CALU, SFXN1, PRPH, GNG2, HSPH1, PRKAR1A, CYRIB, SLC32A1, KCNJ10, APOO, TIMM9,
STMN1, CACNA2D2, HSPE1, PTPA, RPL6, ASS1, SRCIN1, CASK, SERPINB1, SLC12A5, GUK1, SLC4A10, ALDH3B1, MAPRE1, TAGLN3, TRA2B, SPOCK2, H1-5, IGSF21, ARPC5, MAP1LC3A, OAT, USP5, COX7A2

Study: PMID:31138642
